Organism: Rattus norvegicus
Source: Enrichr library DrugMatrix
Set type: genes differentially expressed in rat or human cells and tissues after a compound
Resource: https://ntp.niehs.nih.gov/drugmatrix/

Up-regulated or higher (282):
Aadat, Abcb10, Abcc4, Acaa1b, Acaa2, Acox1, Acsf3, Acss2, Acta2, Adamts1, Adss2, Akr1b15, Akr7a3, Amfr, Ankrd13c, Anxa1, Arhgap27, Arl2bp, Atf3, Atp1b1, Atp2b1, Atp6v1h, Bcas2, Bckdhb, Bpgm,
Bri3, Btf3, Bzw1, C1qbp, Calm3, Ccn2, Ccni, Cdc50a, Cdh1, Cdv3l1, Cebpd, Cert1, Chchd4, Chpt1, Churc1, Cib1, Clns1a, Clta, Cltc, Cltrn, Clu, Cnot2, Col6a3, Comt, Cops9,
Cpt1a, Creg1, Cryz, Ctsh, Ctsl, Cxcl12, Cyp4a8, Dab2ip, Ddc, Decr1, Degs1, Dek, Depp1, Diaph1, Dlg1, Dnaja2, Dnpep, Dock8, Dpp4, Dpp7, Dsp, Eef1g, Eef2, Ehhadh, Eif2s2,
Eif5, Emc3, Epcam, Ephx1, Erlin1, Ethe1, Etnk1, Fam120a, Farsb, Fbl, Fbxo9, Fmo1, G0s2, G3bp2, Gadd45a, Gal, Gatad1, Gatm, Gbe1, Gclc, Gclm, Glod5, Glul, Glyatl2, Gnpnat1,
Gnptg, Gpm6a, Gpx3, Gsta2, Gstm1, Gstp1, Hadhb, Hdac6, Hdip1, Hif1a, Hnrnpk, Hnrnpm, Hrg, Hspa8, Hspe1, Id1, Ifrd1, Immt, Irf2bpl, Itm2c, Itprid2, Ivns1abp, Jun, Kcna2, Kdelr2,
Kiaa1191, Klf6, Lad1, Lamp1, Laptm4b, Larp4b, Ldha, Lmcd1, Lrp2, Ltap1, Lyplal1, Macroh2a1, Map3k12, Mapk6, Mat2b, Me1, Mettl3, Mgp, Minpp1, Mrpl18, Mrpl28, Mrpl46, Mrps33, Mrps5, Mrps7,
Msl2, Mtarc2, Mxd4, Myh9, Nap1l4, Ncbp1, Ndel1, Ndufa3, Nedd4l, Nfe2l2, Nherf1, Nid2, Nisch, Nme2, Npm1, Nup35, Ovca2, Papolb, Pdcd6ip, Pecr, Per1, Perp, Pgcka1, Plcg1, Plec,
Plpbp, Pnrc1, Popdc2, Ppfibp1, Ppp2cb, Prdx1, Prpf39, Psma6, Psmd12, Psmd2, Psmd6, Ptcd3, Pts, Pttg1ip, Purb, Pxmp4, Pyroxd2, Rab2b, Rack1, Rad23b, Ranbp9, Rbm39, Ren, Resf1, Retsat,
Rfwd3, RGD1561181, Rheb, Rin2, Ripk4, Rnf19a, Rnpep, Rnps1, Rps10, Rps11, Rps17, Rps20, Rps3a, Rps8, Rtl8a, Sccpdh, Sec11a, Secisbp2l, Selenoh, Septin4, Sertad2, Shb, Slc22a12, Slc25a10, Slc25a30,
Slc29a3, Slc35e3, Slc38a2, Slc38a3, Slc6a8, Slc7a12, Smtn, Snrpel1, Sox18, Spp1, Spp2, Sptbn1, Srsf11, St3gal6, Stk38, Stmn1, Stradb, Stt3b, Sub1, Tcp1, Tgoln2, Thada, Tm9sf1, Tmed10, Tmed2,
Tmed9, Tmem150a, Tmem252, Tmem50a, Tmem51, Tmlhe, Tnfrsf12a, Tns1, Tpt1, Trappc2, Tsc22d1, Ttyh3, Txn1, Txndc12, Txnip, Uba2, Ube2b, UGT1A6, Umod, Use1, Vdac3, Vegfa, Vmp1, Wdr1, Wdr12,
Wdr13, Xylb, Yipf5, Zfand6, Zfc3h1, Zfp36, Zfp36l1

Down-regulated or lower (318):
Abca2, Abhd14b, Abhd17c, Acadm, Acat1, Acsm2, Acy1, Adam15, Add3, Adi1, Adipor2, Adora3, Agxt2, Ahcy, Akr1a1, Alas2, Anapc5, Anp32a, Anpep, Anxa5, Apcs, Apoe, Apoo, Araf, Arl1,
Atp1b3, Atp5f1a, Atp5f1c, Atp5f1d, Atp5mc1, Atp5mc2, Atp5mc3, Atp5po, Atp6v0e2, Atp6v1c1, Babam2, Banf1, Bkgd, Bmal1, Bola1, Bola3, Bsg, Btg2, C13h1orf116, C18h18orf32, Ca2, Calb1, Calml4, Canx, Cd74,
Cdo1, Cela1, Chchd3, Cib2, Cisd3, Clpx, Cmbl, Cmpk1, Copg1, Coprs, Cops6, Cox14, Cox5a, Cox7a2l, Cox7b, Crat, Crtap, Cryab, Crym, Csde1, Cstb, Ctdsp1, Cth, Ctsd, Cul3,
Cxxc5, Cyb5a, Cyb5b, Cycs, Dao, Dcn, Dcxr, Defb1, Dhrs3, Dio1, Dmgdh, Dnajc15, Dusp7, Echs1, Eif3g, Eif4e2, Emc10, Emc2, Ephx2, Esd, Espn, Fads1, Fahd1, Fahd2a, Fbln5,
Fbp1, Fbxw5, Fmc1, Fmo3, Fn3k, Fth1, Fuom, Fxyd2, G6pc1, Galnt11, Gamt, Gem, Ggh, Glb1, Gldc, Glmp, Gng13, Grhpr, Gsta3, Gucy1b2, Haao, Hacl1, Hadh, Hao2, Haus4,
Hcfc1r1, Hexa, Hmga2, Hnmt, Hoga1, Hpgd, Hpn, Hsbp1, Iah1, Ibsp, Id3, Idh3g, Igfbp3, Igfbp5, Inmt, Isca1, Isoc2b, Isyna1, Junb, Khk, Kifc1, Pnp, Kmt5a, Krt7, Lactb2,
Lamp2, Lamtor1, Lamtor4, Ldhb, Ldhd, Lias, LOC103690178, LOC120102456, LOC302085, LOC690109, Lyz2, Mal2, Mavs, Mbd3, Mccc1, Mcee, Mdh2, Mesd, Mgst1, Micos10, Mif, Mmp9, Mpc1, Mpp1, Mpst,
Mrpl14, Mrpl16, Mrpl42, Mrpl53, Mrps16, Mrps23, Mrps25, Msmo1, Msrb1, Mtch2, Mvd, Ndrg1, Ndufa5, Ndufb10, Ndufb11, Ndufb5, Ndufb8, Ndufs2, Ndufv2, Cbfb, Nipsnap1, Nlgn2, Nnt, Nptxr, Nrep,
Odc1, P4hb, Pah, Papss1, Pcbp1, Pccb, Pck1, Pde6d, Pfdn1, Pgk1, Pgrmc1, Phpt1, Pkig, Plac8, Plin3, Pmvk, Pnpla2, Polr2f, Proc, Prph, Prss8, Psmb3, Psmb7, Psmc2, Psmd13,
Psme4, Psph, Ptgds, Ptger3, Rab17, Rai14, Rarres2, Rbbp7, Rbis, Rbm25l1, Rbp1, Rexo2, RGD1564906, RGD1565157, Rhoc, Rida, Rpl10, Rpl10a, Rpl12, Rpl39, Rpl6, Rps15, Rps19, Rpsa, Rreb1,
RT1-Da, S100a1, Samm50, Sat2, Scnm1, Scoc, Sdcbp, Sdhb, Sdhd, Selenbp1, Selenop, Serp1, Sert1, Sft2d2, Slc16a1, Slc22a18, Slc22a2, Slc25a3, Slc25a4, Slc25a52, Slc37a4, Slc3a1, Slc45a3, Slc4a4, Slc7a7,
Slco1a1, Slco1a8, Smad5, Sms, Snx3, Sod1, Sod2, Sostdc1, Sparc, Srsf5, St6galnac3, Sumo3, Tbca, Tcea3, Tff3, Tfrc, Tgm2, Thnsl2, Timm13, Timm17a, Timm8a1, Tmem126a, Tmem134, Tmem147, Tmem14c,
Tmem176a, Tnfsf12, Tnpo3, Trap1, Trim35, Tst, Tubb4b, Uap1l1, Ubl3, Ubl4a, Ubqln4, Uckl1, Uqcrc2, Usp3, Vkorc1, Wdfy1, Wdr83os, Wfdc2

Gene set: Valsartan-1000 mg/kg in Corn Oil-Rat-Kidney-3d
